# LJP007 HCC515 24H-GSK-1059615-1.11

Organism: Homo sapiens
Source: Enrichr library LINCS L1000 Chem Pert
Set type: genes differentially expressed after treatment with a drug or compound
Resource: https://clue.io/

Up-regulated or higher (84):
- ABCC3 (ATP binding cassette subfamily C member 3)
- ADAM28 (ADAM metallopeptidase domain 28)
- ADGRF5 (adhesion G protein-coupled receptor F5)
- AGR2 (anterior gradient 2, protein disulphide isomerase family member)
- AMIGO2 (adhesion molecule with Ig like domain 2)
- ANK3 (ankyrin 3)
- ASMTL (acetylserotonin O-methyltransferase like)
- ASPN (asporin)
- BGN (biglycan)
- CALCRL (calcitonin receptor like receptor)
- CCDC92 (coiled-coil domain containing 92)
- CCN2 (cellular communication network factor 2)
- CCNB1IP1 (cyclin B1 interacting protein 1)
- CCPG1 (cell cycle progression 1)
- CD99 (CD99 molecule (Xg blood group))
- CDH11 (cadherin 11)
- CHST1 (carbohydrate sulfotransferase 1)
- CHST15 (carbohydrate sulfotransferase 15)
- COL1A1 (collagen type I alpha 1 chain)
- COL1A2 (collagen type I alpha 2 chain)
- COL3A1 (collagen type III alpha 1 chain)
- COL4A1 (collagen type IV alpha 1 chain)
- COL5A1 (collagen type V alpha 1 chain)
- COL5A2 (collagen type V alpha 2 chain)
- CPD (carboxypeptidase D)
- CST1 (cystatin SN)
- CTDSP2 (CTD small phosphatase 2)
- DDB2 (damage specific DNA binding protein 2)
- DEFB1 (defensin beta 1)
- DYNLT3 (dynein light chain Tctex-type 3)
- EAPP (E2F associated phosphoprotein)
- EDEM1 (ER degradation enhancing alpha-mannosidase like protein 1)
- EGR1 (early growth response 1)
- ELOB (elongin B)
- FAM171A1 (family with sequence similarity 171 member A1)
- FGG (fibrinogen gamma chain)
- FMO3 (flavin containing dimethylaniline monoxygenase 3)
- FN1 (fibronectin 1)
- FOXO4 (forkhead box O4)
- GIMAP4 (GTPase, IMAP family member 4)
- GMPR2 (guanosine monophosphate reductase 2)
- HDAC6 (histone deacetylase 6)
- HMG20B (high mobility group 20B)
- HMOX1 (heme oxygenase 1)
- HSD17B11 (hydroxysteroid 17-beta dehydrogenase 11)
- HTATIP2 (HIV-1 Tat interactive protein 2)
- IDS (iduronate 2-sulfatase)
- IGBP1 (immunoglobulin binding protein 1)
- IRF9 (interferon regulatory factor 9)
- ITGAV (integrin subunit alpha V)
- ITGBL1 (integrin subunit beta like 1)
- LAMP2 (lysosome associated membrane protein 2)
- LBH (LBH regulator of Wnt signaling pathway)
- MAFB (MAF bZIP transcription factor B)
- NELL2 (neural EGFL like 2)
- NNMT (nicotinamide N-methyltransferase)
- NRGN (neurogranin)
- PBXIP1 (PBX homeobox interacting protein 1)
- PDGFC (platelet derived growth factor C)
- PDZK1IP1 (PDZK1 interacting protein 1)
- PIGB (phosphatidylinositol glycan anchor biosynthesis class B)
- PIK3IP1 (phosphoinositide-3-kinase interacting protein 1)
- PLS3 (plastin 3)
- POLD4 (DNA polymerase delta 4, accessory subunit)
- POSTN (periostin)
- QPCT (glutaminyl-peptide cyclotransferase)
- RASGRP1 (RAS guanyl releasing protein 1)
- SELENOP (selenoprotein P)
- SFTPA2 (surfactant protein A2)
- SFTPB (surfactant protein B)
- SGCB (sarcoglycan beta)
- SHC1 (SHC adaptor protein 1)
- SLC38A2 (solute carrier family 38 member 2)
- SLC7A11 (solute carrier family 7 member 11)
- SLC7A7 (solute carrier family 7 member 7)
- SNHG32 (small nucleolar RNA host gene 32)
- SORBS2 (sorbin and SH3 domain containing 2)
- STAT4 (signal transducer and activator of transcription 4)
- SYT1 (synaptotagmin 1)
- TPM1 (tropomyosin 1)
- TSC22D3 (TSC22 domain family member 3)
- TXNL4B (thioredoxin like 4B)
- YPEL5 (yippee like 5)
- ZNF91 (zinc finger protein 91)

Down-regulated or lower (98):
TUBG1, PCNA, DTL, DLK1, BNIP3, PMP2, PNP, ATP1B1, PGM1, EIF4A1, GOLGA8B, CCL2, CXCL8, SFRP1, C1QBP, DLD, SCRG1, CD47, SYCP2, DUSP5, TRIP13, TEX2, KRT15, LMO4, AGPAT5,
RPS6KA1, KANK1, ME2, FANCL, UGCG, ADAMTS1, QKI, PHLDA1, NBL1, FXYD6, MCM4, CYTL1, NFIB, TMEM158, NOLC1, GINS2, PROM1, FGFBP1, PTGDS, TYMS, CHIC2, S100B, DSCC1, EPHA3, PAICS,
PLTP, IL1RN, IGFBP3, POLE2, ADGRL2, PLA2G2A, PLEKHJ1, NRCAM, CENPU, FOSL1, CXCL1, TEX10, PLP1, GOLGA8A, SLC43A3, FABP7, MATN2, TCL1A, LRRN3, FANCI, PRSS3, TFRC, DNAJC9, SERPINB2, ALDH1A3,
PTPRZ1, PNMA8A, CDC42, PCOLCE2, MRPL12, RIOX2, GINS1, ATP1B3, FST, GPM6B, RGS2, HBEGF, UNG, HSPD1, MELK, FABP5, COL6A2, HK2, HILPDA, LGALS3BP, PDGFRA, GCH1, AK4
